Gene set: bortezomib DB00188 human GSE30931 sample 2686
Species: Homo sapiens
Database: Enrichr library Drug Perturbations from GEO
Study: GSE30931
Set type: genes differentially expressed after treatment with a drug or compound
Resource: http://www.ncbi.nlm.nih.gov/geo/

Up-regulated or higher (364):
SNORA19, GPX3, IER5, MSANTD3, SLC7A1, DEDD2, NOC3L, ME1, MTMR11, JUN, SNHG15, LARP4, NKRF, PSMD6, MAPK6, RAB5IF, ARRDC4, UBE2O, EDRF1, GOLGB1, SCPEP1, GCLC, HSPD1, GRPEL2, EIF2A,
AP4B1, GPBP1, BLMH, LONP1, SPTAN1, GADD45A, MPHOSPH10, FOS, PHLDA3, ULBP1, RTCA, HSP90AB1, UBB, MLKL, BNIP3, CAMK2G, PSAP, STIP1, STX3, HSPA13, NAA25, PLAA, BRF2, ZNF233, ZFAND2A,
FTL, AEN, ALKBH6, GPHRB, NPC1, HIBCH, MARS1, ZBTB21, KIF21A, YARS1, FXR1, DCTN4, RND1, GABARAPL1, DNTTIP2, XPOT, TMEM41B, CCNC, EIF4A2, ZNF621, CNKSR3, ABHD4, STOX2, RGS2, NAP1L2,
ORC3, RDH11, HSPB8, PSMB2, PARVB, UBFD1, TXNL1, TGDS, AZI2, NAA50, PFDN4, CEBPG, HSPA1B, SRXN1, EGF, BOD1, GPN1, LDLR, PSMC3, OSER1, TUBA4A, USP38, MRPS6, DDIT4, MSX1,
ZNF227, NQO2, EAF1, CLTC, IFRD1, PALLD, MAK16, DNAJB2, PRMT3, ZNF286B, TSEN15, TNFSF9, TP53INP1, CLK1, PSMB3, RPUSD4, MBOAT7, PSMA4, CEBPB, ATG4A, CAP2, MTHFD2, SEC24D, PHGDH, SLC7A5,
LIN54, UBR3, CYB5R1, UCHL1, ZCCHC17, USH1G, RIOK3, FAM241B, SNORD11, FBXO30, SLC1A5, LPIN1, ZNF761, TAF1D, TEX19, PMAIP1, JKAMP, BBC3, TCP1, ALS2, BAG3, ZFAND5, PANX2, GOLGA3, TNFRSF10A,
GNPDA2, CIART, ST13, ZNF229, PSMD4, MAP1LC3B, KDM2A, FTH1, PSMB5, STK40, MAPRE3, ACOT13, CENATAC, CDKN1A, PSME4, GDF15, DNAJB1, GTF3C3, INO80, NAA16, HSPA4L, SPR, PIR, EIF1, STC2,
PSMD11, HSPA4, RNU1-1, ADNP2, CLDND1, MAP7D1, ZNF263, COPS2, ZNF770, ACBD3, MSRB1, GADD45G, CHST15, TBL1X, DUSP1, INTS10, ASNS, PPP1R15A, TAF15, PSMC2, VPS37A, PSMC1, LAP3, CHORDC1, B4GALNT1,
APTX, MLLT11, TRAPPC2B, PSMC5, HSPA1A, ELOVL5, GARS1, P4HA2, CAMSAP2, VEZT, GPAT3, UBQLN1, GLA, TBC1D15, DNAJC2, SNORA25, NFE2L2, PRNP, SPATS2, SLC2A1, GABPB1, OSBPL10, CCT6A, SPATS2L, CD2BP2,
MXD1, SERPINH1, POP1, GKAP1, OTULIN, SLC38A6, HSPA6, DYNC1H1, AZIN1, TMEM167B, UBC, TNFRSF10B, KCTD20, PSMD1, FKBP4, CCDC117, REXO2, PSMC4, TXNRD1, PELO, ZNF222, EPDR1, DDIT3, C6orf62, TRPM7,
MYG1, JOSD1, IDE, TARS1, PUS3, HSPA8, ADRM1, RBM11, ZCCHC7, ANAPC10, GCC1, SLC3A2, CCDC59, HSPH1, YWHAG, PSMA5, POC5, HSPA7, SOD1, GCLM, SUGT1, DAP3, SQSTM1, MRPL18, CAMLG,
SDE2, ABCB6, AHSA1, DENND5A, ACTR6, TRAPPC8, THBS1, ERRFI1, TNFRSF1A, PSMB4, FADD, UBXN4, KBTBD8, PSMA2, HLA-DRB4, FSCN1, PSMA3, HACL1, LRP8, MICB, MYC, RAD23B, TTC1, POLR3C, TMED5,
CAMSAP1, NMI, SNHG1, CA12, ZNF277, PNPLA8, CDK7, PTGES3, PSMA6, C1orf52, NUDC, NOCT, CBLL1, SCARNA18, TBK1, CSRP2, RSL24D1, SLC25A33, KIAA1143, NOTCH1, BLVRB, HMOX1, PSMC6, ABHD3, PSMD14,
SLMAP, CDC40, GOLGA6L9, DNAJB6, TUBE1, SNX3, SNX10, ZNF337, RABGGTB, TXNDC9, ZSWIM6, E2F3, PSMD3, DNAJB9, RAB39B, LOC727896, HSPE1, ZNF791, HSPA9, CCNG1, LMAN2L, DNAJA1, PSMD12, SH2B3, SLC8B1,
PSMD2, DNAJA4, PAWR, NPLOC4, CBR3, TUBB2A, UPF3B, PHTF1, HIKESHI, TATDN1, RAB21, EPB41L4A-AS1, RB1CC1, RNASEL

Down-regulated or lower (236):
CCNA2, TENT5C, IGFBP5, SPDL1, CEBPD, HMMR, CYP1B1, TTK, ILDR1, IRF9, SPTSSB, GLCE, PBK, PROM2, ZBTB42, TOMM6, CRIP2, HES4, SHISA2, CCNF, NUSAP1, NFIB, TGFB3, RHBDF1, CEACAM6,
ACKR3, RUSC1, SLC2A4RG, ZMIZ1, BUB1, H2BC12, ASPM, CITED2, SOX4, IRX3, EHD1, KPNA2, ANXA3, SLC66A3, FAM174B, MYH10, TST, KIF22, BIK, CARM1, H2AC19, FLOT2, TNS3, FGD3, RTL8C,
LYSET, TMEM150A, LSM2, DECR1, FEN1, LMCD1, SPDEF, DARS2, SALL4, HES1, LXN, SOWAHC, LOC100130452, VGF, JUNB, IMP3, TOP2A, CTDSP2, MIS18BP1, H1-10, ATAD2, MCM6, RNASET2, ANAPC13, MYLIP,
ERF, ZIC2, ASF1B, LAGE3, MAFB, ARHGAP1, H2BC5, LIMA1, SUN2, SLC25A1, BTG1, SLC2A10, PSRC1, SLC5A6, CBX6, PRC1, LAMTOR4, HILPDA, H3C7, ZNF362, COPRS, PPP1R3C, MAD2L1, ASCL2, SP4,
ATP2B1-AS1, HK2, SCO2, MSX2, TMEM187, SLC44A2, CETN3, TTF2, TBX2, GMNN, MARCKSL1, DLGAP5, DNAJC9, SHISA5, HCAR1, ASCL1, IRF2BPL, NOTCH3, KIF20A, CCDC83, PPDPF, CDC20, CDK2, TNFRSF11B, ZBTB2,
CSRP1, CLDN7, YAP1, CCND1, MUC1, LRFN4, SNRPG, ZC3H4, LMNB2, SMAD6, MCUB, SLC35C1, PRR15L, REEP5, ATIC, FRAT2, LOC113230, RAB27B, CDK1, ARF3, HES6, IGSF3, EFNB2, TLE1, SLC9A3-OT1,
S100A16, CAMK2N1, HENMT1, DAZAP2, DNMT1, CHTOP, CDC42EP4, CLIC3, SPIN4, HMGB2, TK1, FBXO5, IRX5, CCDC120, GATA3, MSH6, ARID5B, YWHAH, ZNF467, ATP5MK, TACSTD2, METRN, TEAD2, RIPOR1, TRIM8,
GSE1, HPS3, CDC7, MINDY3, SHROOM3, KRT8, SPTSSA, MARCKS, PLK1, RASSF7, ALDH1A3, NR2F6, NR2F2, GINS2, H2AC6, AURKA, TAX1BP3, BASP1, CYP2J2, TNFRSF12A, DHRS4-AS1, COMMD3, SPATA2L, CRACDL, DKK1,
H3C4, SLC33A2, SLC27A3, KYNU, FAM111A, YPEL3, TMEM14A, PIK3C2B, ELOVL6, ARF6, ARHGAP27P1, DCPH1, SKIDA1, INHBB, TM7SF2, CGN, MXD3, CLDN3, CTXN1, PRIM2, MAP6D1, MB21D2, ELF3, LOC390956, RUMY4,
TMEM60, SLC11A2, SNHG9, PDXP, GTF2IP1, CHLSN, DAD1, VGLL4, PLK4, H2BC21, CDC25B
